Organism: Rattus norvegicus
Source: Enrichr library DrugMatrix
Set type: genes differentially expressed in rat or human cells and tissues after a compound
Resource: https://ntp.niehs.nih.gov/drugmatrix/

Up-regulated or higher (385):
Dnajb9, Sdhb, LOC690768, Pah, Selenoh, Rbbp6, Dus1l, Fgf9, C5h1orf50, Ubl3, Rpl23, Smpdl3a, Mrps33, Tmem205, B3gnt7, Acsl4, Atp5f1a, Adsl, Lage3, Txnip, Use1, Rps17, Gfm1, Jagn1, Rsl1d1,
Rpl10a, Uba2, Rbm8a, Pccb, Cib2, Lamp1, Hsd17b10, Popdc2, Atp5mc1, Slc38a2, Psmb3, Serpina3c, Inhbe, Nr1h4, Clk4, Hrg, F10, Timm13, Serpina10, Sec23b, Fmo3, Sdf4, Puf60, Cfap20, Avpr1a,
Fbl, Hnrnpm, Hdip1, Apoa2, Psmd2, Tbce, Cdo1, C5l1, Urod, Cmc1, Spock1, Psme2, Clpp, Ndfip1, Tmem150a, Bet1, Ndufb11, Cxcl1, Pgrmc1, Adora3, Atp5mf, Gbe1, Prph, Eef1e1, Slc22a1,
Nob1, Hacl1, Cdv3l1, Bola1, Asgr2, Pnp, Gusb, Zfand6, Gdf15, Pfkfb1, Ssna1, Rnase4, Itpa, Psmb7, Nnt, Eif5, Cmtr1, Dpp4, Bola3, Rps10, Dusp11, Ppa1, Hspe1, Serpina11, Dpyd,
Ndufv2, Ece1, Tacr1, Cyp2e1, Tmed7, Pfdn1, Kdelr1, Herpud1, Tmem208, Cpt2, Ivd, Cyp3a18, Tfam, Map4k3, Gdi2, Agxt2, Yrdc, Tm9sf1, Gnmt, Mcrip2, Sod2, Aadat, Atp5mc3, Txndc12, Rpl35a,
Wdr11, Banf1, Hmga2, Uqcc2, Dnajc15, Pebp1, Cyp1a2, Nfe2l2, Atp6ap2, Esd, Npm1, Calm3, Fkbp1a, Gamt, Serpina3m, Prelid1, Aifm1, Irf7, Psmb4, Clpx, Orm1, Eif2s2, HSD3B, Timm10, Actr6,
LOC120101643, Fahd2a, Ndufa3, Rbp1, Gc, Vkorc1, Eif3h, Acadvl, Itm2c, Nufip1, C2, Fcna, Inmt, Tpd52l2, Eef2, Rdh11, Msmo1, Dars1, Psmc2, Cmbl, Glul, Hck, Cyp7a1, Wbp1l, LOC679725,
Mrpl9, Gstt3, Slc25a25, Glod5, Emc2, Mif, Chrac1, Pfdn5, Cnn3, Itih4, Hmgb1, Nit2, Cope, Cdipt, Pld2, Atp6v0b, C18h18orf32, Srsf11, Vmp1, Scp2, Polr2g, Tmco6, Sertad1, Tmem223, Cox7b,
Cyp3a23-3a1, Rbis, Stat3, Ndufa10l1, Ftcd, Trim27, Snrpel1, Spcs3, Slc38a4, Brk1, Jtb, Nudt7, Cyb5a, Ybx3, Cp, Glrx3, Dapk1, Tyrobp, Amfr, Mgmt, Nudt4, Itga7, Echdc2, Fabp1, Rida,
Acadm, Nrbp2, Ube2l6, Memo1, Akr1a1, Cd302, Rcl1, Rps3a, Pdcd6ip, Pemt, Gchfr, Cxcl12, Mtss1, Nptxr, Cisd1, Ahcy, Txn1, Hadhb, Washc3, Slco2b1, Rps20, Tgoln2, Fmc1, Glyatl2, Pitpnb,
Dab2ip, Pdcd2, Sult1a1, Pold4, Diaph1, Wbp2, Tagln2, Med21, Mfsd2a, Snrnp27, C1qc, Gemin2, Tm9sf2, Fetub, Zfp846, Ninj1, Hsd3b7, Ltap1, Adss2, Baat, Ifrd1, Rtcb, Eif4a1, Fbxw5, Rnpc3,
Yipf1, Vdac3, Slc10a1, Slc22a18, Atp5f1c, Ppp4r3a, P4hb, Immt, Pxmp2, Churc1, Acp2, Grpel1, Eef1b2, Trpm7, Lcat, Guk1, Ccdc126, Dnase1l3, Aldh3a2, Cops4, Nlgn2, Rab5if, Pecr, G3bp2, Fmo5,
Nme6, Rab29, Sqor, Ppie, Shmt2, Timm8a1, Dnaja2, Abcb11, Sar1b, Auh, Sult1c2a, Oas1k, Cept1, C1qa, UGT1A6, Serpind1, Cnot10, Crem, Tmem147, Atp5po, Tsen15, Psma5, Hsd17b2, Cela1, Retreg1,
Wdr12, Gsta2, Eif2s1, Wfdc2, Maf1, Hexa, Pbld1, Commd6, Prodh2, Camk1, Isca2, RGD1561181, Sec11a, Map2k5, Lamp2, Cyp2a2, Actl6a, Kti12, Retsat, Pmpca, Os9, Mrpl16, Rpl12, As3mt, Rpl32,
Gnpnat1, Usp18, Psma2, Aadac, Tmem256, Faap24, Fcgrt, Ndufa5, Gne, C4bpa, Ndufb2, Sc5d, Rpl6, Psme1, Uqcrh, Ammecr1l, Acaa1b, Serpina3n, Ldhd, Cdc50a, Ankrd10, Sec24b, Rab11a, Acaa2, Akr7a3,
Baz1a, Alb, Rab17, Ccl6, Rpsa, Adra2b, Tmem14c, Bckdhb, Rps6, Arl1

Down-regulated or lower (215):
Abca8a, Abcc2, Abtb2, Acadl, Acox1, Acox2, Acsl1, Acta2, Adh1c, Adi1, Adipor2, Adtrp, Akr1c14, Amacr, Ang, Aox1, Apcs, Apoa1, Apoa5, Apoc1, Apoe, Araf, Arap1, Arf5, Asic3,
Tat, Atp5f1d, Atp5mc2, Azgp1, Bkgd, Bri3, Bsg, C13h1orf115, C1s, C3, C5h1orf210, C9, Ca3, Cacybp, Carhsp1, Cavin3, Cbr4, Ccdc47, Cd74, Cdc42, Cdh1, CES5, Cfi, Cideb, Clu,
Coa5, Col18a1, Comt, Copb2, Cpn1, Cpq, Cth, Ctsc, Cxxc5, Cyp2c11, Cyp2c22, Cyp4f6, Dcxr, Depp1, Dgat2, Dhrs3, Dhtkd1, Dmgdh, Dnajc3, Dpm2, Dynll1, Echdc1, Ehhadh, Ei24, Ephx1,
Erp29, Fads1, Fbxo9, Fgb, Fth1, Furin, G0s2, G6pc1, Gck, Gckr, Ghdc, Gjb1, Gnb1, Grhpr, Gstm1, Gsta3, Hadh, Hal, Hao2, Hmgn1, Hpn, Hsd17b6, Hspa5, Hspa8, Ibsp, Itih3,
Katnbl1, Kcna2, Khk, Kmt2b, Kynu, Lamtor1, Lamtor2, Ldha, Ldhal1, Lman1, LOC685548, Lrpprc, Manf, Marchf6, Mat1a, Mbl1, Mfn2, Mgat4b, Mgst1, Micos10, Mpc1, Mrpl43, Mrps35, Mrps5, Mtarc1,
Mvd, Mvk, Ndufs7, Nipsnap1, Nomo1, Nr0b2, Nrep, Nsdhl, Nudt21, Numa1, Osgin1, Otc, P2ry2, Pabir1, Papss2, Pck1, Pdia3, Perp, Pgam1, Pgap6, Pigr, Pklr, Plg, Plpp3, Pmvk,
Pnrc1, Pon1, Ppp1ca, Ppp1r3c, Ppp2r1b, Proc, Psmd3, Pts, Pttg1ip, Rab38, Rarres2, Rcbtb2, RGD1565157, RGD1565889, Rpl29, Rpl39, Rps11, Rps8, Rrp7a, Selenof, Selenop, Serping1, Sigmar1, Slc19a2, Slc22a7,
Slc25a3, Slc2a2, Slc37a4, Slc38a3, Slc66a2, Smad5, Snw1, Sod1, Sparc, Spp2, Srd5a1, Srsf5, St3gal6, Stac3, Stard10, Sult1e1, Sult2a1, Tcp1, Tmbim6, Tmem50a, Tob2, Tpt1, Tram1, Trim28, Trir,
Tsc22d1, Tsku, Tst, Ttn, Ube2b, Ugt2b15, Unc5a, Upb1, Urah, Usf2, Vtn, Xylb, Zfp36, Zfp36l1

Set: Stavudine-58 mg/kg in Water-Rat-Liver-0.25d
